Organism: Homo sapiens
Source: Enrichr library LINCS L1000 Chem Pert
Set type: genes differentially expressed after treatment with a drug or compound
Resource: https://clue.io/

Up-regulated or higher (74):
EGR1 TSC22D3 RYBP ARHGEF2 FUCA1 FOSL1 PHLDA1 SLC3A2 GRB10 HSPA9 LGALS3 STEAP1 HLA-DMA GARS1 IARS1 MUC4 SARS1 TIPARP CHAC1 IGKV4-1 PCK2 CCNB1IP1 XPOT HERPUD1 DDIT3
PSAT1 CTH FKBP11 RELB KLF4 DNAJB9 HSPA13 PYCR1 LARP6 HSP90B1 C6orf62 ATP2B1 SRGN TRD CEBPG AARS1 CYP1A1 IGKV1-5 ASS1 DDX10 PMP22 HLA-DQB1 SOD2 ASNS YARS1
DUSP5 IGKC WARS1 ICAM1 TRIB3 RIOX2 VEGFA GNPDA1 SLC7A11 GFPT1 STC2 IFRD1 NIBAN1 TSPAN4 EREG SHMT2 CARS1 HYOU1 ATF4 BIRC3 ATF3 MARS1 GADD45A ODC1

Down-regulated or lower (117):
AKAP7, ALB, ALDOC, AMIGO2, ANXA3, APOH, ARL6IP1, ASF1B, ASPM, ATAD2, BCL6, BEX1, BIRC5, BNIP3L, CA2, CARHSP1, CCL2, CCNA2, CCND3, CD24, CDK1, CDKN2C, CENPF, COL4A1, COL4A2,
COL5A2, COX17, CP, CSRP2, DHFR, DKK3, DLGAP5, DPYSL2, EFEMP1, EMP2, ERBB2, FANCI, FGG, FN1, FSTL1, GALNT2, GAS1, GJA1, GNAS, GPER1, GSTP1, H1-10, H4C3, HBE1, HES1,
HOXB2, ID1, ID3, ID4, IFIT1, IGFBP3, IGFBP5, IGFBP7, KIF11, KIF14, LBH, LIG1, LUM, LYPD1, MARCKSL1, MATN2, MDK, MKI67, NARF, NCAPD2, NEDD9, NTS, NUAK1, NUSAP1, PAPSS2,
PBX1, PCLAF, PCNA, PEG10, PFKFB3, PLK1, PLOD2, PRKAR2B, PRSS23, PSRC1, PXDN, RAD51AP1, RARRES2, RBP1, RBP4, RRM2, S100A4, SELENOP, SERPINA1, SERPINA3, SERPINA5, SH3BGRL, SMC4, SNN, SNX10,
SOX4, SPARC, STMN1, SULF1, TACSTD2, TCF4, TF, TFPI, TMSB15A, TMSB15B, TNC, TNFSF10, TNS3, TOP2A, TPM1, TUBA1A, TYMS

Gene set: LJP006 HCC515 24H-KIN001-043-10
